Set: GSE201309 5 V 0 MATRINE HUMAN
Species: Homo sapiens
Database: Enrichr library RummaGEO DrugPerturbations 2025
Study: GSE201309
Set type: genes differentially expressed after treatment with a drug or compound
Resource: https://rummageo.com/

Up-regulated or higher (964):
AAAS, AARS1, AARSD1, ABCA5, ABCB1, ABCB10, ABI2, ABT1, ABTB2, ACAD8, ACD, ACO2, ACP2, ACP6, ADAMTS1, ADAMTS10, ADAMTS3, ADD2, ADGRB3, ADGRG5, ADGRG6, ADNP2, ADSL, AFMID, AGMAT,
AIFM2, ALDH3A2, ALG3, ALKBH8, ALOX5, ALS2, AMZ1, ANAPC15, ANAPC5, ANAPC7, ANKRD18A, ANKRD18B, ANKRD55, ANXA1, ANXA2R, ANXA5, AP1G2, AP2M1, AP3M2, APOL2, APP, AQP11, AQP3, AREG, ARHGAP10,
ARHGEF11, ARK2N, ARL2, ARMCX3, ARMCX6, ARRDC4, ASNS, ATF3, ATF4, ATF5, ATF6, ATF7IP2, ATG16L1, ATG4B, ATOX1, ATP1A3, ATP1A4, ATP5F1A, ATP5MG, ATP6V0A1, ATP6V1E1, ATP6V1G1, ATPAF1, ATXN10, ATXN7L2,
AUP1, B4GALT6, BAG2, BAHD1, BANF1, BBS7, BCCIP, BCL2, BCORL1, BCS1L, BEND6, BEX2, BEX4, BEX5, BIRC2, BLMH, BMF, BMP8A, BMPR1B, BRD2, BRD7, BTBD3, BTG3, BTN3A2, BUD13,
BUD23, BYSL, C11orf68, C11orf98, C17orf113, C17orf75, C22orf39, C5orf63, C6orf89, CA2, CA8, CACNA2D1, CAND2, CANT1, CAPN11, CARHSP1, CASQ1, CBX1, CCDC167, CCDC34, CCDC47, CCDC50, CCND2, CCT2, CCT5,
CD1E, CD48, CD59, CD79B, CDC42BPA, CDC42SE2, CDC45, CDC6, CDCA5, CDCA7, CDK15, CDK2AP2, CEL, CENATAC, CENPN, CERK, CFAP119, CFDP1, CHAC1, CHD7, CHI3L1, CHMP1B, CHMP4B, CHTF8, CIAPIN1,
CINP, CISD1, CIZ1, CKMT1B, CLCF1, CLCN4, CLNS1A, CMSS1, CMTM3, CMTR1, CNDP2, COCH, COG4, COG8, COMMD1, COPS7B, COPS9, COQ4, COQ9, CORO2A, COTL1, COX14, COX17, COX5B, COX6A1,
CPE, CPED1, CREB5, CRKL, CROT, CTBP2, CTSL, CTSW, CWC15, CWF19L2, CXXC4, CYB561, CYB5A, CYB5B, CYB5R3, CYP1B1, CYTH4, DACH1, DBF4B, DCAF11, DCAF7, DCLK2, DCPS, DCUN1D5, DDIT3,
DDIT4, DDTL, DDX10, DDX19A, DDX19B, DDX50, DEMA1, DENND5B, DERL3, DGUOK, DHRS7, DKC1, DLGAP3, DMAC1, DNAH17, DNAJA1, DNAJA3, DNAJB11, DNAJC12, DNAJC9, DNTTIP1, DOK6, DOLPP1, DPCD, DPEP2,
DPF2, DPP3, DRAP1, DSG2, DST, DTD1, DTX1, DUSP28, DYNC1I1, DYNLL2, DYRK4, DZIP1, E2F4, E2F7, EDF1, EEF1A1, EFNB2, EFNB3, EGF, EGLN1, EIF1AD, EIF2B1, EIF2B4, EIF2B5, EIF3K,
EIF4B, ELP2, EMC9, EME1, ENPP4, EOLA1, EPB41L2, EPCAM, EPHX2, EPSTI1, ERAL1, ERP29, ESCO1, ETV1, EWSR1, EXOC7, EXOSC2, F8A2, F8A3, FAHD2A, FAM120AOS, FAM13A, FAM168A, FAM171B, FAM237B,
FAM241A, FAT1, FBF1, FBN2, FBXO34, FBXO7, FCHSD2, FEV, FGFR1, FIP1L1, FKBP5, FLAD1, FLT4, FOXA1, FRY, FSCN1, FTH1, FUZ, FXR1, FYRD1, FZD9, GAB3, GABARAPL1, GABRA3, GADD45A,
GALNTL6, GALT, GAPDH, GATA2, GATC, GBA2, GC, GCSAM, GCSH, GDAP1, GDF11, GGA3, GID8, GJD3, GLIS3, GLRB, GLYR1, GMPPA, GMPR2, GNA15, GNG11, GOLGA1, GOLGA8A, GOLT1A, GOT2,
GPR35, GPS1, GSPT2, GSTM4, GTF3C5, GTF3C6, GUCA1B, GYPB, H1-2, H2AC25, H3C13, HAUS4, HDAC4, HDLBP, HERPUD1, HEXIM1, HINFP, HMGA1, HMGA2, HMGB3, HMGN3, HMGN5, HNRNPA1, HNRNPLL, HOXA7,
HOXD10, HOXD13, HOXD3, HOXD4, HPGD, HS3ST3B1, HSH2D, HSP90AB1, HSPA1B, HSPA8, HUNK, HYPK, IDH3G, IFT122, IFT46, IGBP1, IGF2BP1, IGLL1, IKZF2, IL23R, IMMT, ING5, INHBE, INO80C, INTS4,
IQCC, ISCU, ISL2, IST1, ITFG2, ITGB7, ITLN2, ITM2A, ITM2C, JPT1, JTB, JUP, KANSL1, KARS1, KAT5, KCNH2, KCNN4, KCTD12, KCTD3, KIF21A, KLHDC7B, KLHL13, KLRC4-KLRK1, KTN1, L3MBTL3,
LARP7, LDHB, LEF1, LGALSL, LIN28B, LIN7A, LPO, LRIG1, LRIG3, LRIT3, LRP6, LRRC26, LSG1, LUC7L3, LXN, LYSMD1, MACC1, MAGEB2, MAGED1, MAGEF1, MALT1, MAP3K21, MARS1, MARVELD1, MBD1,
MBD4, MCAM, MDH1, MDP1, MEA1, METAP2, METTL1, METTL17, METTL3, MFAP1, MFAP4, MGA, MKRN3, MKS1, MLC1, MLH3, MMP14, MNX1, MOGAT3, MON1B, MOXD1, MPO, MPPE1, MPPED1, MRGPRE,
MRPL10, MRPL20, MRPL21, MRPL37, MRPL40, MRPL41, MRPL45, MRPL46, MRPL47, MRPL48, MRPL49, MRPL51, MRPL53, MRPS15, MRPS18A, MRPS21, MRPS24, MRPS25, MRPS30, MRPS7, MRS2, MSANTD4, MTA3, MTARC2, MTERF4,
MTFP1, MTHFD2L, MTIF2, MTMR9, MTSS2, MUS81, MYEF2, NAA10, NAA40, NAP1L1, NAP1L5, NARS1, NARS2, NAT14, NAXD, NBPF4, NCALD, NDC80, NDUFA10, NDUFA13, NDUFA2, NEBL, NELL2, NEURL1, NFKB1,
NGDN, NHP2, NINJ1, NIP7, NIPA1, NKD2, NKX6-1, NLE1, NLGN1, NME1, NME2, NMT1, NOAZFP, NOB1, NOP2, NOP58, NOTUM, NPIPA2, NPIPA9, NPM3, NPRL2, NQO1, NR2F2, NRIP1, NRN1,
NSUN2, NTS, NUDT11, NUDT12, NUDT2, NUP50, NUP85, NUP93, NXF1, OGDHL, OGFOD1, OGFOD2, OIP5, OLIG2, ORMDL3, OSBPL1A, OSBPL7, OSGEP, OSR2, P2RY1, P2RY2, P4HTM, PAAF1, PABPC1L, PABPN1,
PACS1, PACSIN2, PAIP2B, PARL, PARM1, PARN, PARP2, PATZ1, PAX9, PCCB, PCDH11X, PCDH7, PCDH8, PCDHB16, PCDHGC3, PDE4A, PDGFC, PDLIM1, PDPK1, PDPR, PEG3, PELI1, PEMT, PEX26, PFKM,
PGAM4, PGAM5, PHACTR1, PHB1, PHB2, PHF12, PHGDH, PHPT1, PICK1, PISD, PITHD1, PKIG, PKN1, PKP4, PLAC8, PLEKHA5, PLPPR3, PNN, POGLUT2, POLA2, POLR1D, POLR3K, POP5, PPIE, PPIL2,
PPM1A, PPM1K, PPME1, PPP1CA, PPP1R16B, PPP1R27, PPP1R7, PPP4R1, PPP4R3A, PPY, PRAME, PRDM4, PRELID3A, PRKCA, PRKD3, PRMT5, PRMT6, PRRG1, PSAT1, PSMB5, PSMC1, PSMC3IP, PSMC5, PSMD7, PSMD9,
PSTPIP2, PTGFRN, PTH2R, PTPN13, PTPN3, PYCR1, QDPR, QPRT, RAB1B, RAB40A, RABGGTA, RACK1, RAD51, RAD52, RAPGEF6, RARRES1, RAVER2, RBBP8, RBMX2, RCE1, RCL1, RDH10, RDX, REEP3, RELA,
RETSAT, RGMB, RGPD2, RHEX, RHOB, RHOXF2, RHOXF2B, RIOK1, RIOK3, RMDN3, RNF121, RNF145, RNF150, RNF181, RNF214, RNF34, RNF7, RPF2, RPIA, RPL17-C18orf32, RPL21, RPL38, RPL41, RPL6, RPLP0,
RPP21, RPP30, RPS14, RPS3, RPS3A, RPS6KL1, RPUSD4, RRAGD, RSRP1, RTCB, RTKN, RTL5, RUMY3, RUVBL1, RWDD1, RXYLT1, SACK1C, SAMHD1, SAMM50, SARS1, SATB2, SCLY, SDCBP, SDHA, SDHAF2,
SEC14L1, SEC24C, SEC31B, SEMA6D, SENP5, SEPTIN11, SEPTIN2, SEPTIN6, SETD6, SF3B3, SGPP1, SGPP2, SH2D3C, SH2D4A, SHISA3, SIGMAR1, SIK3, SIRAL1, SLA2, SLAIN1, SLC12A7, SLC25A3, SLC25A4, SLC27A2, SLC29A2,
SLC35B1, SLC35D1, SLC35F2, SLC35G1, SLC38A5, SLC3A2, SLC41A3, SLC46A3, SLC6A20, SLC7A2, SLCO2A1, SLITRK4, SMAP1, SMCO4, SMIM10L1, SMIM30, SNF8, SNRPA, SNRPD2, SNRPN, SNU13, SNX11, SNX19, SPEF2, SPINT1,
SPNS2, SPRED1, SPRY4, SPTLC1, SRD5A1, SRP14, SRPRA, SRPRB, SRRD, SRSF8, ST13, ST14, ST3GAL4, STAMBPL1, STAP1, STC2, STEEP1, STK16, STK25, STK39, STRADA, STXBP6, SUCLG1, SUDS3, SUOX,
SURF4, SV2A, SVIP, SYNGR1, SYS1, SYT12, SYVN1, TACR1, TAF4B, TAL1, TANGO6, TARBP2, TARS1, TBC1D3, TBC1D3E, TBC1D3G, TBCEL, TCEAL1, TCEAL4, TCEAL9, TECTA, TERF2, TERF2IP, TES, TFAP2A,
TFDP2, THYN1, TIMM8B, TINCR, TLE1, TLE5, TLR6, TMBIM6, TMEM119, TMEM165, TMEM179B, TMEM208, TMEM223, TMEM87A, TMEM9, TNFRSF10A, TNFRSF18, TNFRSF6B, TOB2, TOMM22, TOMM7, TOX4, TP73, TPGS2, TPI1,
TRAFD1, TRAM1L1, TRAPPC4, TRIB1, TRIM25, TRIM39, TRIP13, TRIP6, TSC22D3, TSFM, TSPAN12, TSPOAP1, TSTD1, TTC31, TUBA1A, TUSC1, TWIST1, TXN2, TXNL4A, TYMS, TYW1B, UBA5, UBC, UBE2C, UBE2E3,
UBL4A, UCHL1, UCP2, UGT2B11, UNG, UQCC1, USB1, USF1, USP36, USP39, USP43, UTP3, UVRAG, VIM, VOPP1, VPS25, VPS4A, VPS72, VRK3, VTA1, VWDE, WASF3, WDR35, WDR45B, WDR59,
WDR7, WT1, XKR3, XKR6, XPO5, XYLT1, YARS2, YBX3, YEATS2, YIPF3, YWHAH, ZBTB10, ZBTB16, ZBTB35, ZBTB5, ZC4H2, ZDHHC1, ZDHHC7, ZEB1, ZFAND2A, ZFP30, ZFP37, ZFP82, ZFPL1, ZIM3,
ZKSCAN2, ZMAT2, ZMAT3, ZNF117, ZNF134, ZNF165, ZNF184, ZNF212, ZNF229, ZNF256, ZNF266, ZNF274, ZNF286A, ZNF30, ZNF304, ZNF311, ZNF322, ZNF329, ZNF331, ZNF382, ZNF385A, ZNF391, ZNF418, ZNF426, ZNF462,
ZNF467, ZNF485, ZNF496, ZNF512B, ZNF544, ZNF568, ZNF586, ZNF587B, ZNF594, ZNF600, ZNF605, ZNF606, ZNF607, ZNF648, ZNF66, ZNF667, ZNF671, ZNF678, ZNF695, ZNF717, ZNF721, ZNF724, ZNF736, ZNF738, ZNF740,
ZNF772, ZNF790, ZNF813, ZNF814, ZNF823, ZNF827, ZNF830, ZNF875, ZNG1A, ZNRD2, ZPR1, ZSCAN12, ZSCAN23, ZWINT

Down-regulated or lower (1354):
AACS, ABCA13, ABCA3, ABCC4, ABCF2-H2BK1, ABHD14B, ABHD17C, ABHD6, ABLIM2, ABRAXAS1, ACACB, ACD, ACKR4, ACO1, ACOT11, ACOX2, ACSL1, ACSS2, ACTMAP, ACTN1, ACTR8, ACVR2B, ADA2, ADAM10, ADAM17,
ADAM9, ADAMTS9, ADAMTSL4, ADARB1, ADCK2, ADCY1, ADCY4, ADCY8, ADCY9, ADGRA2, ADGRE2, ADGRL1, ADPGK, ADRB2, AFF2, AGPAT4, AGPS, AGRN, AHCYL2, AHR, AKAP13, ALAS1, ALDH4A1, ALOX5AP, ANGEL1,
ANKFY1, ANKRD22, ANKRD28, ANKRD33B, ANKRD36B, ANKRD46, ANKS6, ANLN, ANO10, ANP32E, ANXA2, ANXA4, AOAH, AP1S2, AP3B1, APBA1, APBB2, APCDD1, APLP1, APMAP, APOBEC3B, APOL6, APPL1, ARB2A, ARFGAP3,
ARHGAP1, ARHGAP12, ARHGAP15, ARHGAP17, ARHGAP21, ARHGAP24, ARHGAP32, ARHGEF10, ARIH2, ARL5C, ARL8B, ARPC5, ARRB1, ARRB2, ARSD, ART3, ARTN, ASAH1, ASAP1, ASDURF, ASPHD1, ATAD2, ATL3, ATP13A2, ATP2B3,
ATP6V1C1, ATP8B3, ATP8B4, ATRN, AZIN1, AZIN2, B3GNT2, B3GNT5, B4GALNT3, B4GALT5, BACE2, BAG3, BAIAP2L1, BAMBI, BCL2A1, BCL6, BCOR, BHLHE40, BLVRB, BMAL1, BMP1, BMX, BNIP3L, BPHL, BPNT2,
BRME1, BST2, BTBD1, BUB1, C1orf162, C1orf198, C1orf21, C1orf226, C1QL1, C1QL4, C20orf96, C2CD2, C2orf69, C8orf33, C9orf72, CA5B, CAB39L, CABLES1, CABLES2, CACNB3, CALCOCO2, CALHM2, CAMK1D, CAMKK1, CAMKV,
CAPN2, CARM1, CASK, CASP6, CASZ1, CBFA2T2, CCDC150, CCDC188, CCDC28B, CCDC92, CCL1, CCL2, CCL5, CCN3, CCNA1, CCNE2, CCNJ, CCPG1, CCR1, CD19, CD276, CD300LF, CD36, CD37, CD38,
CD44, CD68, CD69, CD83, CD93, CDA, CDC42BPB, CDC42EP3, CDK14, CDK18, CDK19, CDK5R1, CDKN1B, CDR2L, CDRT15, CDYL2, CEACAM21, CELF2, CELSR2, CELSR3, CENPH, CEP170, CERCAM, CERS1, CERT1,
CES1, CETN3, CGNL1, CHRNA5, CHSY1, CIDEB, CISH, CITED2, CKAP2, CKAP4, CKAP5, CLASP1, CLCN2, CLEC12A, CLEC12B, CLEC1B, CLEC2A, CLEC4C, CLEC5A, CLMN, CLU, CMTM7, CNIH3, CNKSR3, CNOT10,
CNTD1, CNTNAP1, CNTNAP4, COL27A1, COL4A2, COLQ, COMMD3-BMI1, COPA, COPB1, COQ10B, CPM, CPNE2, CPNE3, CPNE5, CPNE7, CPPED1, CPQ, CPVL, CPXM1, CRACDL, CRAT, CREB3L2, CREB3L3, CREG1, CRK,
CROCC, CRTAP, CRTC3, CRYBG1, CRYBG3, CRYL1, CSGALNACT2, CST7, CTNNA1, CTNNB1, CTR9, CTSA, CTSB, CTSD, CTSH, CTSZ, CUZD1, CYB5D1, CYFIP2, CYP2R1, CYP46A1, CYP4V2, CYP51A1, CYRIB, CYTH3,
CYTL1, DAG1, DAPK1, DARS1, DARS2, DCAF1, DCP1A, DDHD2, DENND11, DENND1A, DENND2D, DENND3, DENND4A, DENND5A, DENND6A, DEPDC1B, DGAT2, DGKH, DGKI, DHFR, DHFR2, DHTKD1, DHX29, DHX32, DIS3L,
DKKL1, DLG5, DLGAP4, DLK1, DLL1, DLX1, DLX2, DMXL2, DNAJB6, DNAJC10, DNASE2, DOCK10, DOCK5, DOK7, DOP1B, DPYSL2, DRAM1, DSCC1, DUSP3, DUSP4, DUSP7, DYNC1I2, DYNC1LI1, DYNC2I1, DYRK3,
DYSF, E2F8, EBF1, EBF4, ECE1, ECM1, EDEM2, EDEM3, EEPD1, EFL1, EFR3A, EGFL7, EHBP1, EIF1AX, EIF2AK2, EIF2S1, EIF4E3, EIF4G3, ELANE, ELFN1, ELOVL3, EMC1, EMP2, ENAH, ENDOD1,
ENG, ENHO, ENTPD5, EOGT, EPAS1, EPB41L3, EPDR1, EPHB4, EPHB6, EPOP, EPS15, ERAP1, ERG, ERLIN1, ERLIN2, ERN1, ESYT2, ETS1, ETV5, EXOC2, EXOC4, EXOG, F2R, FADS2, FAH,
FAM107B, FAM135B, FAM171A2, FAM20C, FAM81A, FAM90A1, FAM91A1, FARP1, FBN1, FBXL16, FBXO43, FCAR, FCER2, FCGRT, FCHSD1, FCN1, FEM1B, FEM1C, FERMT1, FEZ2, FGD4, FGR, FHIP2A, FKBP4, FKBP7,
FLNB, FLOT1, FMNL3, FNBP1, FNBP4, FOCAD, FOXC1, FOXF1, FOXN3, FOXN4, FOXO1, FOXO3B, FOXRED2, FRAT1, FRMD4B, FUCA1, FUCA2, FUT8, FXR2, FYB1, FZD2, FZD9, GAA, GAB2, GALK2,
GALNT10, GAMT, GAS2L3, GAS7, GBE1, GFI1, GGT1, GID4, GINS1, GK, GLB1, GLMN, GLO1, GLT8D1, GLUL, GM2A, GNA12, GNE, GNG7, GNL3, GNS, GOLGA4, GOLGA6L9, GOLGA7B, GOLGA8H,
GOLGA8N, GOLGA8O, GOLM1, GPBP1, GPC1, GPD2, GPNMB, GPR132, GPR153, GPR157, GPR183, GPSM2, GRIN3A, GRINA, GRK5, GSAP, GUSB, GZF1, H1-0, H2AJ, H3C7, H4C15, H6PD, HABP4, HACD4,
HCK, HDAC11, HECA, HENMT1, HEXB, HGSNAT, HIBADH, HIP1, HIPK2, HIVEP2, HLA-A, HLA-B, HLA-E, HLTF, HMG20A, HMOX1, HNRNPC, HNRNPUL1, HOMER2, HOOK3, HOXA13, HOXA9, HOXC4, HOXC8, HPSE,
HRH2, HRK, HS1BP3, HS3ST2, HSD17B4, HSPA6, HSPA9, HSPB1, HTATIP2, HTRA1, HTRA4, HYAL2, HYAL3, ICAM1, IDH1, IDH3A, IFFO2, IFI16, IFI30, IFNAR2, IGFBP2, IGSF3, IL10RA, IL13RA1, IL15RA,
IL16, IL18R1, IL31RA, IL32, IL6R, INAVA, INCA1, INSIG1, INSM1, IP6K1, IP6K2, IQCJ-SCHIP1, IQGAP1, IQGAP2, IQSEC1, IREB2, IRF5, IRS1, ITGA3, ITGA4, ITGA5, ITGA6, ITGA9, ITGAL, ITGB1,
ITGB5, ITPKA, ITPR1, ITSN1, IVD, IVNS1ABP, JAK1, JAK3, KANK2, KANSL3, KANTR, KAZN, KBTBD11, KBTBD2, KBTBD7, KCNA3, KCNG1, KCNH8, KCNK6, KCNQ1, KCTD6, KCTD7, KDM3B, KDM7A, KIAA0232,
KIAA1143, KIF15, KIF1B, KIF1C, KIF20A, KIF23, KIF2A, KIF3B, KIF3C, KLF10, KLHL22, KLHL31, KLHL35, KLRF1, KLRF2, KREMEN1, KRT2, L3MBTL1, LAMC1, LAMP5, LATS2, LBR, LCMT2, LCORL, LCP2,
LDLR, LDLRAD3, LGALS12, LGALS3, LGALS9, LGALS9C, LHX2, LILRA2, LILRA3, LILRB2, LIMS1, LIX1L, LMO7, LOC102724428, LONP1, LONRF1, LPAR2, LPIN1, LPXN, LRCH1, LRFN3, LRG1, LRP11, LRP8, LRRC3,
LRRC41, LRRCC1, LRRFIP2, LSP1, LTBP1, LTBP4, LTBR, LTV1, LUC7L2, LY86, LYN, LYST, LYZ, MAN1C1, MAN2A1, MAN2B2, MANEAL, MAP3K5, MAP3K9, MAP4, MAP4K4, MAPK14, MAPKAPK3, MARCHF8, MARCKS,
MAST3, MAVS, MBLAC2, MCEMP1, MCIDAS, MCM6, MCTP1, MEF2C, MEGF9, MEIS1, MELTF, MERTK, MESD, METAP1D, METTL15, MEX3A, MFAP3L, MFGE8, MFSD2A, MFSD6, MGAT5, MGLL, MICAL2, MICB, MIER2,
MIMS2, MMP15, MMP2, MNDA, MOB3C, MOSPD3, MPP3, MPZ, MPZL1, MRAS, MRTFB, MS4A14, MSN, MSRB3, MSX1, MT1G, MTCL1, MTCL2, MTDH, MTFR1, MTHFD1, MTHFSD, MTREX, MTURN, MTX3,
MUSK, MVB12B, MYB, MYBL1, MYCBP2, MYD88, MYLIP, MYO10, MYO1E, MYO5A, MYO7A, MYORG, MYRF, NAA80, NAAA, NAGA, NANP, NAPRT, NAV1, NAV2, NBPF1, NBPF20, NBPF3, NBPF8, NCAPG,
NCAPG2, NCBP3, NCF2, NDFIP1, NDRG1, NECTIN2, NEDD4L, NEGR1, NEIL2, NEK3, NEK7, NEK9, NEO1, NEURL1B, NFE2L3, NFIA, NFIX, NHSL2, NIBAN2, NIPAL2, NKG7, NLN, NLRP3, NLRP7, NMNAT2,
NMNAT3, NMT2, NOL4L, NOTCH2, NPC1, NPC2, NPTXR, NR3C1, NRARP, NRM, NRP2, NT5C3B, NTRK3, NUB1, NUCB2, NUCKS1, NUDCD1, NUDT16, NUDT4, NUF2, NUMBL, NUP98, NWD1, NXN, NXPE3,
OAS3, OAT, OCSTAMP, OGFRL1, OLA1, ONECUT2, OPLAH, OPN3, OR2L3, OTUB2, OTUD6B, OTULINL, OXSR1, PABPC1, PABPC4, PALLD, PALM2AKAP2, PALS1, PAQR8, PARP12, PARP3, PARP9, PATL1, PAX5, PBRM1,
PCBD1, PCBP3, PCBP4, PCCA, PCDHGB3, PCGF2, PCGF3, PCM1, PCOLCE2, PDCD4, PDCD6IP, PDE12, PDE4B, PDE4D, PDE8A, PDE9A, PDK3, PDP2, PDPK1, PDYN, PDZD7, PDZD8, PEAK1, PECAM1, PELI2,
PER3, PFKFB3, PGAP1, PGGHG, PGM1, PHACTR3, PHF11, PHF20L1, PHF7, PHYH, PHYHIP, PIGZ, PIK3AP1, PIK3C2B, PIK3CB, PIK3CG, PIK3R1, PIK3R3, PIK3R5, PIMREG, PITPNC1, PITPNM2, PITRM1, PJA2, PKNOX1,
PLA2G15, PLA2G4A, PLAA, PLAGL1, PLCB1, PLCG1, PLD6, PLEK, PLEKHF2, PLEKHG2, PLEKHH3, PLIN2, PLOD1, PLOD3, PLPPR2, PLSCR3, PLTP, PLXNA1, PLXNC1, PODXL, POLA1, POLR3G, POM121, PORCN, POU2F2,
POU4F1, PPARD, PPFIA3, PPIG, PPIP5K2, PPM1B, PPP1R11, PPP1R14C, PPP1R18, PPP1R9B, PPP3R1, PPP4R2, PRC1, PRDM8, PRDX2, PREX1, PRKAA1, PRKAG2, PRKAR2A, PRKCB, PRKCD, PRKCE, PRL, PROC, PROK2,
PRPF40A, PRPF40B, PRPF8, PRR33, PRR5, PRXL2B, PSEN2, PSIP1, PSMA8, PSMB8, PTAFR, PTDSS1, PTER, PTGER2, PTGS1, PTPN12, PTPN9, PTPRA, PTPRC, PTPRN2, PVR, PXDN, PYDC1, PYGL, QNG1,
QRICH1, QSOX1, QTMAN, RAB11FIP4, RAB11FIP5, RAB13, RAB27A, RAB27B, RAB29, RAB31, RAB32, RAB33B, RAB37, RAB3D, RAB3GAP2, RABEP1, RAD21, RAD54B, RALB, RALGAPB, RALGPS2, RASD2, RASGRP4, RASSF2, RASSF4,
RB1CC1, RBFOX2, RBL1, RBSN, RCAN2, RCBTB1, RCBTB2, RCN1, RCSD1, RECK, REL, RERE, RETN, RETREG1, RFLNB, RFT1, RFTN1, RFX8, RGS12, RGS18, RHEB, RHOA, RHOBTB1, RHOH, RHOU,
RHPN1, RIMS3, RIOX1, RIPK3, RIPOR1, RMDN1, RNF11, RNF141, RNF144A, RNF157, RNF19A, RNF227, RNF24, ROCK2, RORB, RPL9, RPP25, RRAGC, RRM1, RRM2B, RSAD2, RTL6, RTL8C, RTN2, RUSC2,
RYBP, S100A4, S100B, SACK1F, SACM1L, SASH1, SAT2, SATB1, SCAMP1, SCAPER, SCARB2, SCCPDH, SCD5, SCML1, SDC4, SDK1, SEC14L2, SEC14L3, SEC16B, SEC22C, SEC24D, SELENON, SELENOW, SELPLG, SEMA3F,
SEMA4A, SEMA4C, SEPSECS, SEPTIN3, SEPTIN5, SEPTIN7, SERINC5, SERPINA1, SERPINB1, SERPINB2, SERPINB6, SERPINB8, SERPINE2, SETD2, SETDB2, SEZ6L2, SFXN3, SGK3, SGMS2, SH2D2A, SH3KBP1, SH3RF3, SH3YL1, SHFL, SHISA5,
SHOX2, SHQ1, SHROOM2, SIGLEC5, SIGLEC6, SIGLEC7, SIPA1L1, SIPA1L2, SIRPA, SIRPB1, SIRPB2, SIRT2, SLAMF8, SLC12A2, SLC12A5, SLC16A10, SLC16A5, SLC16A9, SLC17A5, SLC1A4, SLC22A5, SLC23A1, SLC24A1, SLC25A15, SLC25A23,
SLC25A24, SLC25A30, SLC25A32, SLC26A6, SLC26A9, SLC2A5, SLC2A9, SLC35C1, SLC37A1, SLC37A2, SLC39A9, SLC41A1, SLC44A1, SLC44A2, SLC45A4, SLC46A1, SLC4A7, SLC7A8, SLC9A2, SLCO3A1, SLFN12L, SLMAP, SMAD3, SMAD6, SMARCC1,
SMARCD3, SMC1B, SMC4, SMOX, SMYD4, SNAI1, SNAI3, SNN, SNRK, SNTB1, SNUPN, SNX18, SNX2, SNX30, SORBS3, SORCS2, SORL1, SP3, SPAG6, SPATC1, SPATS2L, SPECC1, SPHK1, SPON1, SPTB,
SPTBN2, SPTLC2, SQLE, SQOR, SRGAP2, SRGAP2C, SRR, SSTR5, ST3GAL1, ST3GAL5, ST6GALNAC3, ST6GALNAC4, ST6GALNAC6, ST8SIA4, STAC, STARD8, STARD9, STAT1, STAT5A, STEAP3, STIM1, STING1, STK24, STK39, STOX2,
STRIP2, STT3B, STX3, STXBP1, SUCLG2, SUCNR1, SULT1A1, SWAP70, SYN3, SYNGAP1, SYNJ2, SYT3, TAF7, TAGAP, TANC1, TAPBP, TARBP1, TAS2R10, TASL, TASOR, TAX1BP1, TAX1BP3, TBC1D16, TBC1D30, TBC1D5,
TBXA2R, TBXAS1, TCF7L2, TEAD3, TEC, TENT5A, TEX2, TFEC, TGFBR1, TGFBR3, TGM4, TGM5, THBD, THBS4, THEMIS2, TIAM1, TIPE2, TLCD3A, TLN2, TLR2, TLR4, TM9SF4, TMCC2, TMCO4, TMED8,
TMEM121B, TMEM132E, TMEM163, TMEM185B, TMEM229B, TMEM263, TMEM266, TMEM43, TMEM51, TMEM63C, TMEM64, TMEM65, TMEM71, TMEM87B, TMF1, TMX4, TNFRSF10B, TNFRSF12A, TNFRSF14, TNFRSF1B, TNFSF13B, TNN, TNNI2, TNS3, TOM1L2,
TOP1MT, TOP2B, TOX, TOX4, TP53I11, TPBG, TPCN1, TPM1, TPM4, TPSAB1, TPSB2, TPX2, TRAF5, TRAK1, TRAM2, TRAPPC13, TRAPPC9, TRIB2, TRIM22, TRIM3, TRIM38, TRIM44, TRIM71, TRIP10, TRPM4,
TRPM7, TSHZ3, TSNARE1, TSNAX, TSPAN14, TSPAN18, TSPAN5, TSR1, TTC3, TTL, TYRO3, UAP1L1, UBE2L6, UBE2Q2, UBE3C, UBP1, UBR3, UBR5, UBXN2A, ULK4, UNC13B, UNC13D, UNC5A, UNCX, UPB1,
USP27X, USP47, USP8, UST, UTP23, UXS1, VAMP3, VASH1, VAV2, VCL, VENTX, VGLL4, VIRMA, VIT, VKORC1L1, VPS13B, VPS13C, VPS35, VPS36, VPS54, VSIG10, VSIR, VTI1B, WASF1, WASHC5,
WDFY1, WDR36, WDR37, WIPF1, WSB2, WWC3, XAGE1A, XK, XYLB, YPEL2, YTHDC2, YWHAZ, ZBED3, ZBTB8A, ZC3H11A, ZCCHC14, ZCCHC24, ZDHHC14, ZDHHC23, ZDHHC3, ZDHHC8, ZEB2, ZFP36L2, ZFP69, ZFP92,
ZFYVE26, ZHX1, ZHX3, ZMAT1, ZMYM4, ZMYND11, ZNF185, ZNF197, ZNF217, ZNF275, ZNF337, ZNF395, ZNF41, ZNF438, ZNF473, ZNF506, ZNF536, ZNF555, ZNF589, ZNF608, ZNF609, ZNF618, ZNF747, ZNF764, ZNF77,
ZNF862, ZWILCH, ZXDA, ZYG11A
